Gene set: LJP005 BT20 3H-mitoxantrone-0.37
Species: Homo sapiens
Database: Enrichr library LINCS L1000 Chem Pert
Set type: genes differentially expressed after treatment with a drug or compound
Resource: https://clue.io/

Up-regulated or higher (23):
ACSL5, BASP1, BPGM, C3, CLU, COL11A1, CPM, FBLN1, FOLR1, GPC3, HBB, HBD, LTF, MAN2B1, NFKBIA, PEG10, PEG3, PHYH, SEMA3C, SERPINE2, SLC16A1, SLC26A2, WFDC2

Down-regulated or lower (14):
PECAM1, LDLR, ACTN1, PLIN2, CAMK2N1, PLK1, TSKU, MLPH, CD36, DUOX2, RND3, CYP3A5, SMAD3, PLA2G2A
